Gene list: GPR64 knockdown 96h HEPG2
Species: Homo sapiens
Database: Enrichr library L1000 Kinase and GPCR Perturbations
Set type: genes differentially expressed after knockdown, knockout, mutation or overexpression of the named gene
Resource: https://clue.io/

Up-regulated or higher (300):
RNF185, DENND6B, WRNIP1, GTPBP2, RHBDL1, PRY, MC5R, SLC25A17, SCN2A, ZC3H3, CPA2, ZIC3, NPVF, BNC1, CYP11A1, CA11, RPH3A, TEX28, PPP1R12B, MEAK7, TRHR, CYP39A1, OPRL1, RORB, GNG10,
PRKAB2, MAGIX, CTAG2, ACSM1, PKLR, TET3, ATG12, CCNH, STX7, NOS1, ABCA12, INHA, PLXNA2, MAPK8IP3, CCZ1B, TBX1, ACSBG2, THOC6, FAIM, CRTC3, CHRND, CROCCP3, SPTB, RHOBTB2, CHRNB3,
CEP41, PRLR, CPT2, TGM4, CLEC4E, GK2, UTF1, ZMAT4, DOP1B, GPR45, SLC13A1, CIITA, FBXO41, FUBP1, CRK, UMPS, SND1-IT1, ZNF345, NUSAP1, KLF8, EIF4G3, SMG7, CERS4, JPH3, RASGRF1,
BTBD18, COL19A1, ZNF287, FCAR, THG1L, IL9R, DNAJB5, NOVA2, LEMD3, GALNT3, PPOX, GSTCD, OAZ3, PRDM9, SCN8A, NPIPB3, DLG1, HSD17B3, XPNPEP3, SCN10A, VN1R1, CHPF, EVL, KATNIP, GPR137,
KLKB1, IMP4, ORC1, HYDIN, CAPN9, ZNF211, LOC100505870, TAPT1, OTOF, CPQ, ZPBP, ZSCAN18, ESRRB, TCF20, WT1-AS, ADAMTS6, PDE6B, FAM215A, LINC01711, PLA2G4A, TPST2, ONECUT1, GNAT2, TRIM15, METTL2B,
NAXD, NCR1, CCKBR, CD33, CFAP46, SYN3, ERI2, NPAP1, CHMP3, LDLR, AFF1, ZNF318, FGF22, FLJ11292, SPN, DLK2, STX6, ZFAND6, GREB1L, PRR14, NCDN, FGF5, EPB41L5, IFNA1, FZD5,
P2RX2, LUZP1, DRD2, GPR75, CYP2U1, CACNB2, BRD7P3, SLC35E1, GUCY1A1, FCRL2, HCRTR2, GSN-AS1, ADRB3, AFG2B, ANKRD34C, CSNK1G1, KCNK13, DNAH3, ITGAM, EPHA5, CYSLTR2, IKBKB, OR1A2, ARHGAP26, AIDA,
DIAPH2-AS1, CYP2E1, IFNA7, ZBTB22, KIT, ZFAND1, MARCHF2, ZMYM1, NOL3, RORC, PSKH1, ULK1, ENOPH1, SLC4A5, SMAD5-AS1, PBXIP1, PSG11, TBXT, FLJ20712, FABP6, FBXO24, HAO2, PHKG2, SNAPC4, GNB1L,
CCDC88C, MOAP1, FAM153A, GPT, OR3A1, MAPK8, MAP3K20, CDH13, GUCA1A, RNF32, DPYS, RNF44, ZNF506, DCAF4, ZNF277, LPCAT3, ITGB1BP1, PRMT8, PRDM16, MTNR1B, CBX5, TMEM8B, OR6A2, KIAA1654, CREB3,
CRYBG2, POGZ, PRRC2B, USP21, CENPE, IFNGR2, NOTCH4, SMNDC1, TMEM40, DGKA, CD2BP2, TMCO6, HNF4A, TDRD12, CEP57, ACSL6, TCEAL2, HSPB3, HPRT1, GJB5, NKX3-2, PIK3R5, FAM182B, ZNF460, ZNF221,
KIF25, ETFDH, GTF3C4, SLC66A3, GIPC2, ZNF665, ABL2, CSNK2A2, H4C7, EFCAB14, ZNF544, TRIM10, PTTG3P, MMP26, SLC25A44, AAMDC, HTR4, SCAND2P, PITPNM3, MCM3AP, SYNC, KIF17, PCDHGA8, CLCN6, LOC100131825,
CCZ1, ACE, H1-5, LIPA, RFPL3, PLD1, FOXJ3, PRR11, PLEKHO2, CHAC1, RNASE1, PCDH1, ALOX5, EPB41L4A, GP2, ARHGAP35, VENTX, NADK, HR44, FOXN3-AS2, EMX1, BTG3, SHMT1, RAD51B, TIAM2

Down-regulated or lower (300):
VPS11 PSMA7 TUBG2 LMTK2 PRKCD NFU1 PPP2R3C AZI2 PRAF2 CCT5 PSMB5 SRSF7 APEX1 GIPC1 SMARCC1 SLC38A2 CEMIP2 ZNF286A COX17 NDRG4 ZNF142 KDSR SETD2 HCK GPKOW
ATP6V0E2 MLST8 KLC1 ADAM9 BACE2 POMT2 VPS51 LITAF TRAPPC12 TRIM9 YES1 CLP1 SACK1E MAP6D1 NKX2-8 NIPA2 SLC38A12 NDUFB11 STMN1 NPM3 ASIC1 JAKMIP2 ALDH7A1 STK17A LEPROTL1
TMEM50A ALDH3B1 BCHE KLF12 MKLN1 TONSL SMAD6 POLR3F SLC38A1 MYD88 IGBP1 NPR2 FBP2 NUFIP1 HACD1 OLIG2 TEAD4 NSL1 CHMP7 SLC9D1 PPP1CB SYT11 EMC7 LRRC2 UBAP1
PTPRS TMEM94 RDH14 GPX4 KIF2A AFAP1 FZR1 ACTR6 ATXN7L1 SLTM PDIA6 IP6K2 KIF5B MEX3D PCYT1B FMO1 MEGF9 MAP1LC3C E2F2 UBA3 TUBA1A ING1 SCNN1G LSM14B APH1B
CSTF2 ATP10B CD58 MNMIP1 MTERF4 HADHB PPP2R2B MT1H RPP40 SFSWAP RBM25 ZMYND8 CTSC SPON2 MRPL2 CSK ATP6V1G2 PSMG1 MLXIP GSTM1 LOC257152 ACYP2 WAPL TSG101 RGS3
UQCRC1 ZCCHC24 DPH2 DNAH9 MAP2K6 TBC1D29P FOXN2 UGT2B28 MEAF6 SLC35F6 ASMT LOC57399 FBXL8 AUH SLC35A1 RCHY1 DBP ABI1 BCAS1 NXPE3 RNF126P1 OTUD7B LAMB1 SYMPK RCN2
RYBP CCT4 URM1 RCOR1 LSM1 FNDC3B ABHD14A SYNJ2 JADE2 SCAP CAMK2G RPLP0 KCNK15 REST CAT UBA1 GDF15 MTMR8 MAB21L4 OR7E19P FGFR1 TSPAN3 PHLPP2 MAPK1IP1L AP5S1
ANAPC5 RNF8 CDC25A SLC25A15 SPATA31C2 ZNF302 RARA CADM4 ZNF222 DUSP12 RITA1 CAD RBM17 CHCHD2 MTMR12 AGAP1 RBM7 KRT8P12 TGFBI GFPT1 PPM1G ADAM10 AMZ2 CEBPB MVP
ENTPD2 TOGARAM1 EIF4H HGC6.3 RPN1 RRP8 AMDHD2 FGF17 PARG RANBP6 RCAN3 CRTAP HSPA8 MPC2 ERGIC3 RBM34 PRKY FOXJ1 B3GAT3 MTMR2 PARP1 ZNF484 MPV17 BOP1 EML3
BCAN COASY GPR35 SMG5 TICAM1 HERC2P3 EIF3H ZSCAN12 RHOF PACS2 IMPG2 ZDHHC24 CYP2F1 C14orf93 COX7A2 EML1 WNT8B TLX1 EVA1B PPIF NPTX2 CTNNBIP1 NPEPPS ASTE1 PTCH1
ERP29 PTGES2 GSS NPY2R FAAP100 SIDT2 IER3 AACS KRT18 MTIF2 SIRT3 ZXDB PAK4 MRPL12 EFHD2 PCBP4 ZPR1 PHOX2A FAM174C CPLANE1 MED8 SRPX PGAM2 URB2 PTPRG
PMPCB ANKZF1 GSTM2 CCDC51 EFS MRPS16 GAMT WDCP ERCC1 RPS14P3 ANKLE2 CENPA PAX9 SDHB LMO1 CYTIP TMEM115 SYCP1 FN3KRP PHKA1 ATF6B TMEM238L TUFM TRIP6 SLC6A6
